Organism: Mus musculus
Source: Enrichr library RNAseq Automatic GEO Signatures Mouse
Set type: genes differentially expressed between conditions of a GEO RNA-seq study

Up-regulated or higher (250):
1700012B09Rik Abcc1 Abce1 Actn1 Adam12 Adam19 Aebp2 Aif1l Ak6 Ankrd1 Anln Anp32b Arhgap11a Arhgap22 Ass1 Atad2 Atic Axl Bcar1 Cad Calm1 Canx Ccna2 Ccnd1 Ccng1
Cct2 Cct7 Cct8 Cd44 Cd80 Cdk6 Cdt1 Cdv3 Cenpe Cox5a Cpsf2 Csf1 Cst6 Ddx10 Ddx18 Dhx9 Dkc1 Dnajc2 Dnmt1 Dok7 Eda2r Efnb2 Eif1ax Eif2s1 Eif3a
Eif3c Eif4g1 Eif4g2 Eif5b Enc1 Eno1 Epha2 Esd Esf1 Evi2a Ezr Fam111a Fosl1 Fth1 Ftl1 G6pdx Gapdh Gart Gclc Gclm Gnl3 Gpd2 Gspt1 Gtpbp4 Gtse1
H2az1 H2bc14 H2bc22 H2bc8 Heatr1 Hells Hmga1 Hmga2 Hmgb2 Hmox1 Hnrnpab Hspa4 Hspa9 Hspd1 Iars1 Itpripl2 Kif11 Kif15 Kif18b Kif20a Kif4 Kmt5a Knop1 Kpna2 Kpnb1
Krr1 Ldha Lgals1 Llph Lrrc59 Lyar Mak16 Map2k3 Mapk1ip1l Mapk6 Mast4 Mcm3 Mcm5 Mdh2 Mdm2 Mdn1 Met Mettl16 Mical2 Mix23 Mki67 Mrps18b Msn Mtap Mybbp1a
Myh9 Myo10 Myo19 Myo5a Myof Nadk Nap1l1 Ncbp1 Ndc1 Nes Nhp2 Niban2 Nifk Nmd3 Noc2l Nol8 Nolc1 Nop56 Npm1 Npnt Nptx1 Nras Nsd2 Nucleolin Otud4
Pa2g4 Pabpc1 Pabpc4 Parvb Peak1 Pfn1 Pgam1 Pgd Pgk1 Phc2 Phgdh Piezo1 Pkm Pak1 Plaa Plin2 Plk4 Plxna1 Pno1 Podxl Polr2m Pom121 Ppa1 Ppia Prdx1
Prdx6 Prelid1 Prep Psat1 Psmd1 Ptgr1 Rab31 Ran Ranbp1 Rexo2 Rin1 Rps2 Rps27l Rras2 Rrm2 Rrp8 Rrs1 Rsl1d1 Runx2 Ruvbl1 Ruvbl2 S100a11 S100a6 Sdad1 Sema7a
Septin11 Serbp1 Serpine1 Set Sf3a3 Slc1a5 Slc25a5 Slc48a1 Slc7a5 Smarcc1 Smc2 Snx5 Srm Supt16 Tardbp Tcp1 Tfrc Tmsb10 Tnc Tnk2 Tns3 Tomm70a Top2a Tpx2 Trmt6
Tsr1 Ttc39b Tuba1b Tuba1c Tubb5 Tulp4 Txn1 Txnrd1 Ubap2 Uhmk1 Urb2 Usp31 Utp15 Utp20 Vim Vmp1 Washc5 Wdr12 Wdr43 Wdr75 Ybx1 Ybx3 Ywhag Zmat3 Znhit6

Down-regulated or lower (250):
Atp2b4, Thbs2, Rnd3, Col3a1, Gjb2, Ece1, Dusp1, Csdc2, Fosb, Slc2a13, Amy1, Serping1, Timp2, Pax7, Gdf6, Mturn, Pik3ip1, Itm2b, Flnc, Filip1l, Spata31f1b, Mgam, Pde7b, Mmp2, Frem1,
Bgn, Ntng1, Kng2, Aldh1a1, Kcnma1, Nr4a1, Tshz3, Ltbp4, Notch3, Gm20696, Zfp14, Pik3r1, Gfpt2, Zhx2, Pbx1, Gbp2, Bach2, Arhgap6, Lynx1, Hspa5, H2-K1, Fndc1, Thbs3, Btg2, Ephb1,
Dpt, Thy1, Mmp14, Atf3, Nr3c2, Bnc2, Prkcq, Ctdsp2, Pde4d, Crtc3, Prox1, Tln2, Fxyd1, Pdgfrl, Cdh13, Dock9, Igf2, Smoc1, Hsph1, Bcl3, Uba7, Ccl19-ps4, Creb3l2, Abca8b, Abca9,
Fgfr1, Tnik, Tnfaip3, Klhl24, Dnajb1, Atp1a2, C1ra, Itih5, Hr, Ror1, Rora, Nrbp2, Csrnp1, Nfia, Vtn, Cbfa2t3, Arl4d, Litaf, Ncoa1, Cd200, Gpx3, Smarca2, Osmr, Ccdc80, Nrep, Ccl7,
Stra6, Lmo2, Gprasp2, Egr3, Arrb1, Mpeg1, Gm10600, Hmcn2, Clmn, Islr, Trim68, Gm13301, Sulf1, Mlxipl, Clstn3, Tenm2, Vsir, Mapt, Thrsp, Rcan2, Klf9, Syne2, Egr1, Pkd1, Letm2,
Olfml2a, Cyp2d22, Flrt1, Glul, Arid5a, Lsp1, Sptbn1, Deptor, Fam13a, Colec12, Dmd, Lama3, Dpyd, Nfil3, Tet2, Spata31f1d, Pnrc1, Mknk2, Slc7a2, Rhoj, Pmp22, Cys1, Map2k6, Ripk1, Fgfr4,
Zcchc24, Fry, Vcam1, Aox1, Sytl2, Nap1l5, Slc38a6, Sntb1, Fzd4, Slco2b1, Ssh2, H2-M3, Zfp36, Angptl1, Itpr2, Vstm4, Tgfbr3, Cyp27a1, Ocrl, Tshz2, Lgals4, Myoc, Olfml2b, Mpp2, Pgm5,
Bag3, Erfe, H2-D1, Angpt1, Drp2, Xbp1, Adamts1, Kank1, Chrdl2, Jun, Piezo2, Trib1, Tgfbi, Ank3, P2rx6, Tnfaip6, Abca8a, Peg3, Adamts9, Ikzf4, Ubc, Acta2, Dag1, Man2a2, Iqsec2,
Kremen1, Kcne4, Mx2, Appl2, Tmem229a, Ccn2, Igfbp4, Sbno2, Vwa1, Thsd4, Igfbp5, Slc7a8, Lifr, Sik1, Spry1, Fos, Six5, Mxd4, Akr1c14, Pde4b, Nfkbiz, Usp54, Rtl3, Ndrg2, Sesn1,
Fosl2, Hspa1a, H2-Q5, Junb, Ypel3, Lama2, Dhrs3, Ccl19, Slc39a14, Bhlhe40, Tanc2, Heyl, Medag, Emilin2, Adamts10, Adh1, Slc43a3, Btg1, Mybpc1, Rhoh, Dtx4, Gem, Serinc5, Inhbb

Gene set: Metabolic Epigenetic Landscape Regeneration GSE78924 1
Study: GSE78924
